Aggressive id rnaseq altered detected, PMC5685734 (Table1)
Homo sapiens, Enrichr library Table Mining of CRISPR Studies

Study: PMC5685734
Set type: hits from tables of published CRISPR screens

Genes (11):
ABCC1 AKT3 CD24 CD44 CYP27A1 EPCAM NCAM1 PIWIL2 SOX9 VEGFA ZIP4
